Set: BRD-K56884102
Species: Homo sapiens
Database: Harmonizome dataset LINCS L1000 CMAP Chemical Perturbation Consensus Signatures
Set type: small molecule perturbation
Association: gene-small molecule associations by differential expression of gene following small molecule perturbation
Measurement: gene expression by L1000 assay

Increased expression (9):
- TARBP1 (tRNA guanosine 2 -O-methyltransferase TARBP1)
- EGR1 (early growth response 1)
- GSTM2 (glutathione S-transferase mu 2)
- MAP7 (microtubule associated protein 7)
- EMX2 (empty spiracles homeobox 2)
- GSTM1 (glutathione S-transferase mu 1)
- FJX1 (four-jointed box kinase 1)
- ABHD11 (abhydrolase domain containing 11)
- MGAT5 (alpha-1,6-mannosylglycoprotein 6-beta-N-acetylglucosaminyltransferase)

Decreased expression (4):
CCL15, ACAT2, DUOX2, P4HA2
